MNT
Homo sapiens, CM4AI KOLF21J CRISPRi Gene Perturbation Atlas, Harmonizome

Up-regulated genes (233):
AASDH ACKR5 ADAM7 ADAMTS9 ADGRG3 ADH1A ADRB2 AFG3L2 AGPAT2 AKAP9 ALOX12 ALOX5AP AMIGO1 ANKRD33 ANKS4B AOC3 APBB2 APC2 AQP4 ASAP1 ASB15 ASCL3 ASS1 AVP B4GALT4
BCL2L14 BDKRB1 BSX C1orf115 C2CD4B C8G C9orf57 CADM2 CAPN9 CARD16 CASQ2 CATSPERT CCNE1 CD200R1 CD22 CD28 CD5L CDC42EP4 CDH17 CEACAM21 CELA3A CELF6 CFAP97 CFAP97D1 CFAP97D2
CGB2 CGB7 CHRFAM7A CIMIP2C CLDN2 CLEC18B CLPTM1 COMP COPZ2 COX6A2 CPSF4L CSRNP1 CUL4A DDT DDTL DDX10 DDX27 DERL3 DLK2 DPEP1 DUSP26 DYTN EFHB EHD1 EIF3B
EMP1 EPHA7 EPOP ERAP2 ERVV-2 ESR1 EVPLL FAM153A FBLN2 FBXO47 FLNC GABRA5 GBP3 GDF7 GJD3 GNRH2 GPR50 GRXCR1 GRXCR2 H2BC1 H2BC7 H3-5 H3C10 H3C8 H4C3
HAL HLA-DQA2 HOMEZ HSD17B13 HTR6 IFIT1 IL16 INTS8 ITGAX ITGBL1 IYD KCNAB3 KCNJ9 KCTD4 KHDC3L KIAA1755 KLF1 KLHL41 KLRF1 KMT5A KRT86 LANCL3 LCNL1 LGALSL LHX6
LRRC73 LRRIQ4 LRRK2 LYPD1 MAFF MAGEC3 MAP3K7CL MEIS1 MMGT1 MOB3B MPHOSPH10 MS4A12 MUC13 MUC5B MYOCOS NANOS3 NEUROD1 NFIB NICOL1 NIPAL4 NLRP5 NR1H4 NTN5 NUTM2B NXPH3
OLIG2 OR10AG1 OR14A2 OSBPL7 OTOP1 P3H1 PAF1 PBOV1 PDCD1LG2 PEAK3 PIH1D1 PITX3 PKNOX1 PLAAT2 PLCB4 PRDM1 PRND PRNP PRPH PTCRA RAB7B REPS2 RGCC RNASE6 RPL14
RPL27 RPL3L S100G SEZ6L SFN SLC10A6 SLC17A6 SLC30A2 SLC39A2 SLC4A2 SLC6A17 SLFN14 SMIM17 SOHLH1 SOX11 SPAAR SPAG6 SPEF1 SPHK1 SPMIP9 SPRN SRPK3 TAC1 TAGLN TAS2R1
TBX10 TESMIN TEX48 THRSP TLR4 TLX2 TM6SF1 TMEM269 TMEM71 TMEM81 TMEM88 TMPRSS15 TNFRSF9 TSHZ1 TUBB3 TUG1 UBE2NL UCP1 UGT2B4 UNC13C UNG VAV1 VIT VTCN1 WFDC1
WIPI1 XCL1 ZBP1 ZC2HC1B ZNF132 ZNF341 ZNF726 ZNF775
